Gene set: CRCGN014_HEPG2_24H:K16
Species: Homo sapiens
Database: Harmonizome dataset Carcinogenome Chemical Perturbation Carcinogenicity Signatures
Description: retrorsine 19.35 um perturbation at 24 h in HEPG2 (Carcinogenome)
Set type: small molecule perturbation
Association: gene-small molecule perturbation associations by differential expression of gene following small molecule perturbation
Measurement: gene expression by L1000 assay

Increased expression (23):
- P4HTM (prolyl 4-hydroxylase, transmembrane)
- BACE2 (beta-secretase 2)
- INPP4B (inositol polyphosphate-4-phosphatase type II B)
- CBR3 (carbonyl reductase 3)
- CCL2 (C-C motif chemokine ligand 2)
- ABCC5 (ATP binding cassette subfamily C member 5)
- CCDC92 (coiled-coil domain containing 92)
- LCN2 (lipocalin 2)
- PEX11A (peroxisomal biogenesis factor 11 alpha)
- NUDT9 (nudix hydrolase 9)
- MYLK (myosin light chain kinase)
- CXCL2 (C-X-C motif chemokine ligand 2)
- MCM3 (minichromosome maintenance complex component 3)
- HLA-DRA (major histocompatibility complex, class II, DR alpha)
- BPHL (biphenyl hydrolase like)
- CHN1 (chimerin 1)
- NOSIP (nitric oxide synthase interacting protein)
- ZNF589 (zinc finger protein 589)
- ANO1 (anoctamin 1)
- HOXB2 (homeobox B2)
- TPD52L2 (TPD52 like 2)
- MEOX1 (mesenchyme homeobox 1)
- SEM1 (SEM1 26S proteasome subunit)

Decreased expression (24):
- CNDP2 (carnosine dipeptidase 2)
- PCNA (proliferating cell nuclear antigen)
- ARID5B (AT-rich interaction domain 5B)
- UGDH (UDP-glucose 6-dehydrogenase)
- NGRN (neugrin, neurite outgrowth associated)
- ST6GALNAC2 (ST6 N-acetylgalactosaminide alpha-2,6-sialyltransferase 2)
- LAP3 (leucine aminopeptidase 3)
- TRIB3 (tribbles pseudokinase 3)
- DSG2 (desmoglein 2)
- RNF167 (ring finger protein 167)
- YME1L1 (YME1 like 1 ATPase)
- SLC7A5 (solute carrier family 7 member 5)
- NRIP1 (nuclear receptor interacting protein 1)
- TLR4 (toll like receptor 4)
- CAB39 (calcium binding protein 39)
- PLEKHJ1 (pleckstrin homology domain containing J1)
- CCNB2 (cyclin B2)
- GDAP1L1 (ganglioside induced differentiation associated protein 1 like 1)
- RPS4Y1 (ribosomal protein S4 Y-linked 1)
- OXA1L (OXA1L mitochondrial inner membrane insertase)
- GNAS (GNAS complex locus)
- PNMA3 (PNMA family member 3)
- SSTR3 (somatostatin receptor 3)
- RBM34 (RNA binding motif protein 34)
